Set: EPZ-004777
Species: Homo sapiens
Database: Enrichr library LINCS L1000 Chem Pert Consensus Sigs
Set type: genes differentially expressed after treatment with a drug or compound
Resource: https://maayanlab.cloud/sigcom-lincs/#/Download

Up-regulated or higher (246):
ADH1B, PKM, IFI44, KRT7, IMP3, GNPDA1, RNASEH2A, BIRC5, MED13, LYZ, PSTPIP2, MAGEA6, THAP11, TRIP13, TMEM70, TIMP1, COPS7A, GSAP, MX2, RXRA, ALPL, SNRPB, MKNK1, MYLK, ITGB2,
CXCL9, MRPS30, TNNT3, JADE2, TXNIP, PDGFD, VOPP1, VPS72, MFAP2, FGL2, DAPK1, LSP1, TSKU, CFH, TPI1, TNFAIP2, IL6R, MDFIC, IGFBP4, SERPINF1, MAST2, CPVL, SCML1, TPM2, AKR1C1,
KCTD12, CALR, ADORA2B, SAP30, HOXB2, S100A2, C1QA, CCL19, GLUL, HILPDA, TLR2, DEPP1, LAP3, EIF4EBP1, TRIP10, SEMA4C, PHTF2, PAX6, STK10, CXCL11, USP7, AK4, ARRB2, ADGRE5, ACSL4,
CCR5, SNX7, TENT4A, HERC5, ELK3, AKR1C3, AKR1B10, HLA-DPB1, NUP62, SDC2, PGAM1, RTN2, SUV39H1, IDO1, SPART, TNNI2, DDX56, CDCA4, MB, RAB20, C1QB, MS4A6A, GEMIN4, HLA-G, GSTT1,
PDLIM3, IL32, HSPB8, CENPT, DPM3, MGAT2, AQP3, PSMD10, SELENOP, SLC29A1, MBOAT7, FARSA, SERPING1, IFI44L, CLEC7A, PLK1, INSIG1, SH3BP4, CP, CDC42EP4, GBP1, MYBPC1, SHOX2, VSIG4, IFITM3,
IGSF6, SLC25A11, PFN1, PSMB9, MAP3K8, FASN, G6PD, DNAJA3, MFAP4, MAGEA12, HLA-F, CIAO2B, GPNMB, POLG2, RBPJ, TAGLN2, CSF1R, GBP2, PCID2, KRT18, GABRE, MRM3, CD163, CXCL10, SLC1A3,
C3, IFRD2, TGFBI, IRF3, TEFM, TSEN34, TMEM176A, AIM2, RBPMS, FBL, TLR4, DMD, TWIST1, ACTG2, LAG3, MAFB, IMPA2, CST3, TAP1, FZD2, AKR1C2, CPD, HOPX, CLIC2, ZEB2,
NREP, AP1S2, RP2, HMGCS1, ZNF576, BSG, KANK1, BPIFA1, TNNT1, CLU, TUBB, CHST7, KLHDC3, TMEM176B, TIMM22, SOCS5, LGALS3BP, MYC, NOL11, DKC1, TNFRSF1A, CTSS, CDKN2A, KLF10, TSPAN8,
DUSP2, AURKB, DSE, GAS1, IRAK3, PFN2, MAPK6, PIM1, SRM, ANKRD10, SERTAD3, TGFB1, MYH11, IFI30, ZNF232, NFKBIA, SKP2, TSC22D3, B4GALT5, CLEC10A, IFITM2, MMP2, P4HA1, DPYD, PCNA,
CD14, CD36, KBTBD2, EIF4A3, MAGEA3, HLA-C, KDELR1, ACSL1, CNOT3, PIEZO2, CGA, IL7R, PGC, OBSL1, CXCL13, FUT1, TRIM16, TOP2A, SLC16A1, JMJD6, CSK

Down-regulated or lower (243):
ABAT, ACAT1, ACSM3, ADD3, ADGRG6, ADIRF, AEBP1, AHSP, ALDH1A2, ALDH2, ALDH5A1, ALDH6A1, ANK2, ANXA3, AOC1, AREG, ARHGAP29, ARHGEF3, ARHGEF4, ASAP2, ASRGL1, ATF3, ATIC, ATP1B3, AXIN1,
AZIN1, BAMBI, BANK1, BCR, BDH2, BHLHE41, BMP7, BPI, BUD31, CA12, CA2, CALB1, CAPN3, CAPRIN1, CARMIL1, CAV2, CCN1, CCN2, CD200, CD9, CDH1, CDH17, CHAC1, CHI3L2, CHPT1,
CIRBP, CLC, CLEC11A, CLIC5, COBL, COBLL1, COCH, COL4A3, COL9A2, CRISP3, CSGALNACT1, CSPP1, CSRP2, CTNNA2, CXCL5, CYBA, DCT, DDAH2, DDX42, DEFA4, DEGS1, DKK3, DLC1, DLD, DPP4,
EAF2, EHD3, EPCAM, EPHX2, ESRP1, EZR, FAM149A, FAM171A1, FCGBP, FXYD2, FZD6, G0S2, GALC, GJA1, GNPTAB, GPA33, GPM6B, GRAMD1C, GREB1, HAT1, HBB, HBD, HDDC2, HEPH, HERC2,
HIRA, HMGA1, HSP90B1, IARS2, INAVA, IQCK, ISCU, ITM2C, JAG1, KLHL27, KLK10, KLK8, LAMC2, LCN2, LEF1, LEFTY1, LRRFIP1, LRRN3, LTBP1, LTF, LXN, LY75, MAL, MALL, MAOB,
MAP1LC3B, MAP4K4, MAP7, MET, MREG, MRPS33, MS4A3, MSLN, MUC1, MYB, NDN, NEBL, NPY, NRCAM, NT5E, NTRK2, NUDT4, NVL, OARD1, OGDHL, OLFM4, OSBPL8, PALLD, PAN2, PAPSS2,
PBLD, PCDH9, PDCD4, PDE4B, PDIA3, PDZD8, PEBP1, PENK, PERP, PI3, PIP5K1B, PLCL1, PLEKHA5, PMEL, PNMA8A, PODXL, PON2, PPIG, PPP1R16B, PPP3CA, PRG2, PRKAR2B, PROM1, PRSS3, PRUNE2,
PSD3, PTX3, RASGRP2, RBM34, RCAN1, RETN, RGCC, RGS4, RMDN1, RNASE2, RNASE3, RND3, RPL26L1, RPS6KA2, RTCA, S100A12, S100A7, S100P, SAT1, SC5D, SCG5, SCGB1D2, SCGB2A1, SCN3A, SCUBE2,
SELE, SEMA5A, SERINC1, SERINC5, SERPINE2, SH3YL1, SI, SLC1A1, SLC26A2, SLC30A9, SLC39A4, SLC3A1, SLC4A4, SNCA, SPA17, SPINT1, SPINT2, SPP1, STEAP1, STT3A, SYT1, TACSTD2, TAL1, TFF1, TFPI2,
TOMM20, TPD52L1, TRPM4, TSNAX, TSPYL5, TUBB2A, TYRP1, UBAP2, UCHL1, VAMP8, VTCN1, WASHC3, WWOX, XK, XPNPEP1, ZDHHC11, ZFAND1, ZNF423
